Organism: Homo sapiens
Source: Harmonizome dataset DeepCoverMOA Drug Mechanisms of Action
Set type: drug perturbation
Association: gene-small molecule associations by differential expression of gene following small molecule perturbation
Measurement: protein expression by mass spectrometry

High expression (100):
CELSR3, NRM, ZNF142, NFKBIE, YPEL5, ZNF646, TTC3, PAQR7, ITGB5, SLC35A4, IFT70A, SETD9, SH3YL1, ZMYM5, FANCL, ZNF397, ZMYND19, THAP9, ZFP64, FBLIM1, ADPRHL1, AUNIP, PRKD3, YBX3, CEPT1,
SIDT2, PLIN2, TCEA2, CIRSR, WSB1, TADA2A, AP4S1, TMEM248, GPHRA, DERPC, EWSR1, SBSN, ATG4D, UBE2E2, GCNT1, COQ3, TLL2, LYRM1, STK16, CD320, PCSK9, COA5, RLIM, GMIP, LRRC8D,
FAM241A, LIFR, MIEN1, KCTD21, NDFIP2, MYO19, IFITM3, ZNF76, E2F2, SLC2A3, COMMD3, TANGO6, RASSF3, SON, MRPL35, H1-4, UBE2J1, SIPA1L2, SLC35E1, CLCN5, HAPSTR1, AFG1L, ZFHX3, ZNF267, TMEM192,
PCSK6, B3GALNT1, MGA, ZNF324, LRRC45, MKS1, CDK14, TRAF5, ZNF696, RDH10, SUPT7L, POLR1H, RAPGEF5, DOLPP1, NBEA, CUX2, MLLT6, DENND2D, LRRIQ1, CASP10, CERS6, CSTPP1, HYLS1, FBXL16, ATXN7

Low expression (99):
MPZL2, CYP1A1, PRF1, SMARCD3, NLGN2, PIEZO2, MYO15B, MICOS10, PMF1, NAA38, CNTNAP1, LAMA2, EIF3C, TESK1, GCH1, ADAMTS7, ACSM3, PPP2R2D, PITX2, ZC3H10, MMACHC, IGFBP6, PPCDC, PBX3, PPP1R13B,
ZNF561, GLMP, ALKBH7, CCND3, ZNF174, CNBP, TXNDC16, RAP1B, H2AC18, DPP4, CPEB3, F13A1, GAPDH, CDKN1C, FBXO41, TMCO4, PRKD1, TM7SF2, TRIB1, MRPL52, ARG2, PABIR1, CCNDBP1, FBXO33, RPGR,
ZNF581, DPP8, ACTBL2, GPN2, THAP11, IL27RA, ZNF580, ZSCAN5A, ACTB, TRIM3, SCNN1A, DPYSL2, BOK, MT1X, USP46, KLHL5, TENT5A, RAB30, ARRDC1, MARCKS, ZEB1, STMN2, TMEM183BP, UNC80, SUCO,
ASTE1, SS18L1, YIPF6, TOR4A, UHMK1, LMBRD1, SNED1, KLC3, UBXN2A, COX16, MED6, KIAA0513, GUK1, PDE9A, PRKCH, MKRN3, CALHM2, CBX7, ASF1B, APBA3, AASS, CDK10, BRD8, C2CD4C

Gene list: Rislenemdaz
Link: https://pubchem.ncbi.nlm.nih.gov/compound/11394238
